Organism: Homo sapiens
Source: Enrichr library LINCS L1000 Chem Pert
Set type: genes differentially expressed after treatment with a drug or compound
Resource: https://clue.io/

Up-regulated or higher (7):
- ADAMTS2 (ADAM metallopeptidase with thrombospondin type 1 motif 2)
- AMT (aminomethyltransferase)
- CDC27 (cell division cycle 27)
- HNRNPH2 (heterogeneous nuclear ribonucleoprotein H2)
- JADE2 (jade family PHD finger 2)
- OXA1L (OXA1L mitochondrial inner membrane insertase)
- PTK2B (protein tyrosine kinase 2 beta)

Down-regulated or lower (9):
BBIP1, CAPG, CD40, CLCNKB, DTX2, LDB3, NPDC1, NRXN2, PPP1R14B

Set: CPC001 VCAP 24H-ub 165 fumarate-10.0
